Gene set: BRD-K25340465_OSI-930_HEPG2_24_h_10_um
Species: Homo sapiens
Database: Harmonizome dataset LINCS L1000 CMAP Signatures of Differentially Expressed Genes for Small Molecules
Set type: small molecule perturbation
Association: gene-small molecule associations by differential expression of gene following small molecule perturbation
Measurement: gene expression by L1000 assay

Increased expression (39):
ALDH8A1, ARG1, ASPN, CAMK2N1, CCNG2, CD1C, CD24, CREB1, CRISPLD2, CYP4F3, DDC, DDIT4, DNAJB6, EXOSC4, FGFR3, GATM, GC, HLA-DQA1, HMGCS2, L1CAM, MDK, MTHFD2, NIBAN1, OLFML2A, PAH,
PBLD, PCK2, PDGFD, PHGDH, PRAME, PSAT1, SHTN1, SLC26A2, SLC38A2, SLC39A14, SOX9, SQSTM1, VAT1, ZNF264

Decreased expression (45):
1060P11.3, C1QB, CCN1, CCN2, CCND2, CD3D, CD69, FABP7, FGF13, GUSBP11, HMGCS1, IDI1, IER3, IFITM2, IFITM3, IGHD, IGKV1-5, IGKV4-1, IGL, IGLJ3, IGLL3P, IGLV2-23, IGLV3-19, ITM2C, KIF20A,
MCAM, MELK, MGP, MZB1, NBL1, NPEPL1, NR2F2, P3H2, PAM, PDE4D, PGAM1, PLK2, PODXL, PSRC1, SKP2, SPARC, SQLE, STK17A, STK26, TMEM47
